# Digoxin-11 mg/kg in Corn Oil-Rat-Liver-1d

Organism: Rattus norvegicus
Source: Enrichr library DrugMatrix
Set type: genes differentially expressed in rat or human cells and tissues after a compound
Resource: https://ntp.niehs.nih.gov/drugmatrix/

Up-regulated or higher (277):
Abcb11 Abhd14b Acaa1b Acaa2 Acadl Acadm Acadvl Acbd6 Acsl4 Acta2 Acyp1 Adh1c Adh4 Adora1 Agxt2 Ahcy Akr1d1 Alad Amacr Ap2m1 Apcs Apoc1 Araf Arf4 Arf5
Arg1 Arhgef7 Asgr2 Tat Atf3 Atp5f1d Baat Baz1b Bsg Btg2 Bzw1 C2 C5l1 Ca5a Calm3 Carhsp1 Ccl2 Ccl6 Cd14 Cd302 Cd74 Cdc50a Cdh1 Cdh17 Cdo1
Cdv3l1 Chac1 Cib1 Cideb Clk4 Clpx Cmbl Coa5 Copb2 Cox14 Cox19 Cox7a2l Cpn1 Cpt1a Crb3 Creg1 Cstb Cul3 Cxcl1 Cyb5a Cyp1a2 Cyp2a2 Cyp2c6 Cyp2e1 Cyp3a18
Cyp3a23-3a1 Dcxr Decr1 Degs1 Dhrs1 Dhrs11 Dlc1 Dnaja2 Uox Dpys Dram2 Eef2 Egfr Ehhadh Eif2s1 Eif4a1 Ephx2 Erlin1 Erp29 F10 Fabp7 Farsb Fcgrt Fcna Fetub
Fmo1 Fos Ftcd Fth1 G0s2 Gadd45a Gbe1 Gchfr Gclm Gda Glul Glyatl2 Gnmt Gnpnat1 Grhpr Grpel1 Gspt1 Gsr Gsta2 Gstp1 Haao Hacl1 Hadh Hadhb Herpud1
Hexa Hnrnpu Hpn Hprt1 Hsd3b7 Hspa8 Hspb6 Id3 Idi1 Ier2 Igfbp2 Immt Inmt Inpp5f Irf1 Itih4 Jade1 Jpt2 Jun Kansl2 Khk Klkb1 Kmt2b Lamtor1 Lamtor2
Lcp1 LOC100125365 LOC100125371 LOC120101643 Lrp1 Marchf6 Mat1a Mgmt Mpc1 Mpnd Mrpl16 Mrpl43 Mrpl52 Mrpl9 Msrb1 Mtarc1 Mtarc2 Ncln Ndufa5 Ndufb8 Ndufs7 Nedd4 Nedd8 Net1 Nfe2l2
Nipsnap1 Nipsnap3a Nob1 Nop53 Nr1h4 Nrbp2 Orm1 Osgep Pck1 Pfdn5 Pggt1b Plbd2 Plpp2 Pnrc1 Polr2i Pon1 Ppp1ca Ppp1r3c Prdx4 Prelid1 Prkd3 Proc Prodh1 Psma1 Psma4
Psma5 Psmb3 Psmb7 Psmc2 Psmd11 Psmd13 Psmd3 Psmd6 Psme1 Pxmp4 Rab29 Rbks Rdh5 RGD1564906 Rnf128 Rnf130 Rpl12 Rpl23 Rpl39 Rps20 Sar1b Sc5d Selenof Selenow Serpina10
Serpina11 Slc10a1 Slc22a1 Slc22a7 Slc25a25 Slc27a2 Slc34a2 Snw1 Sod1 Sorbs2 Sparc Spp2 St3gal6 Stac3 Stbd1 Stmp1 Swi5 Tars1 Tbca Tcp1 Tfam Timm10 Tmcc2 Tmem14c Tmem176a
Tmem205 Tmem223 Tmem50a Tmt1a Tmub1 Trap1 Trappc6a Ttc1 Tuba1b Tyrobp Ube2b Ube2r2 Ubl3 Ugdh Upb1 Vdac2 Vegfa Vnn1 Wbp2 Wfdc2 Xylb Yipf1 Ypel3 Ywhah Zfand6
Zfp36l1 Zfyve21

Down-regulated or lower (323):
Aadac, Aadat, Abat, Abcc2, Abhd2, Abi1, Acat1, Acly, Acox2, Acsl1, Acsl3, Acss2, Actr10, Acy1, Adora3, Adtrp, Aif1, Akr1c14, Akr7a3, Alb, Aldh6a1, Ang, Ankrd13c, Aox1, Apoa1,
Apoa2, Apoa5, Apoe, Arap1, As3mt, Asic3, Atp5f1a, Atp5f1c, Atp5mc1, Atp5mc2, Atp5mc3, Atp5mf, Atp5pb, Atp5po, Avpr1a, Babam2, Banf1, Bkgd, Bola3, C17h6orf62-ps1, C1qa, C1qbp, C1s, C3, C4bpa,
C4bpb, C9, Ca3, Canx, Cdip1, Ces1c, Ces1e, CES5, Cfi, Chchd3, Chpt1, Clec4f, Clta, Cltc, Cmpk1, Col18a1, Col4a1, Comt, Copa, Copg1, Cops9, Cox5a, Cp, Cpb2, Crem,
Csad, Csrp1, Ctsc, Cxcl12, Cxcl9, Cycs, Cyp2c11, Cyp2c22, Cyp2f4, Cyp7a1, Dars1, Dctpp1, Ddc, Depp1, Dgat2, Dhtkd1, Dnmt1, Dnpep, Dstn, Dus1l, Dynlt3, Ebp, Ebpl, Echs1, Eci3,
Eef1b2, Eif4g2, Enpp3, Ephx1, Esd, Etfb, Faap24, Fabp1, Fads1, Fads2, Fasn, Fbp1, Fbxw5, Fgb, Gamt, Gc, Gck, Gckr, Ghdc, Gjb1, Gk, Glod5, Golga7, Gstm1, Gstt3,
Hao2, Hibadh, Hmga2, Hmgcr, Hmgn1, Hnrnpk, Hnrnpm, Hp, Hrg, Hsbp1, Hsd17b10, Hsd17b12, Hsd17b6, Hspa5, Hspe1, Ibsp, Insig2, Itih3, Ivns1abp, Katnbl1, Kcna2, Klf9, Kmo, Lage3, Lamp1,
Ldha, Ldhal1, Lipc, LOC120102456, Lrp6, Lypla1, Maob, Map2k5, Me1, Mgat3, Mgat4b, Mgst1, Micos10, Mif, Mpdu1, Mrpl27, Mrpl30, Mrps12, Mrps5, Msmo1, Mvd, Myh9, Napa, Ndfip1, Ndufa3,
Ndufb10, Ndufb5, Ndufs2, Ndufv2, Nit2, Nlgn2, Nme2, Nnt, Npc2, Nr0b2, Nsdhl, Nubp1, Nudt4, Os9, P4hb, Pabir1, Pah, Pbld1, Pdia3, Pdia4, Peli1, Pemt, Perp, Pfkfb1, Pgap6,
Pgk1, Pgls, Pgrmc1, Phb2, Pigr, Pklr, Plrg1, Pmvk, Pon2, Popdc2, Ppcs, Ppp2ca, Ppp4r3a, Prdx1, Prdx2, Prph, Psmb4, Psmd2, Psmd4, Ptpn11, Pts, Pxmp2, Pyroxd2, Rack1, Raly,
Ran, Rbbp7, Rbis, Rbm8a, Rcbtb2, Rdh11, Retsat, Rfk, RGD1561181, RGD1565157, RGD1565889, Rida, Rnase4, Rnaset2, Rnf103, Rnf139, Rnls, Rpl10, Rpl10a, Rpl29, Rpl32, Rps11, Rps15, Rps17, Rps3a,
Rps5, Rps6, Rps8, Rrp7a, Scp2, Sdhb, Sdhd, Sec11c, Sec22b, Secisbp2l, Serp1, Serpina3c, Serpina3m, Serpina3n, Serpind1, Serping1, Serpini2, Sert1, Slc22a18, Slc25a10, Slc25a20, Slc25a3, Slc2a2, Slc39a8, Slpi,
Smad5, Smpd1, Son, Spcs3, Sptbn1, Sqor, Srd5a1, Srsf11, Srsf5, Ssr1, Ssr3, Stard10, Stard7, Stmn1, SULT1C1, Sult2a1, Tceal8, Tfrc, Tm4sf4, Tmbim6, Tmed10, Tmed2, Tmed9, Tmem150a, Tmem254,
Tmem256, Tmem97, Tollip, Tpt1, Tram1, Tsc22d1, Tsku, Tspan31, Tubb4b, Txn1, Ube2l6, Ugp2, Ugt2b15, Uqcrc2, Uqcrh, Uso1, Vkorc1, Vmp1, Vps51, Wdr83os, Zc3h15-ps3, Zfp354a, Zfp638
